# Clindamycin-161 mg/kg in Saline-Rat-Kidney-1d

Organism: Rattus norvegicus
Source: Enrichr library DrugMatrix
Set type: genes differentially expressed in rat or human cells and tissues after a compound
Resource: https://ntp.niehs.nih.gov/drugmatrix/

Up-regulated or higher (366):
Emc3, Hmgb1, Serpina3c, Dek, Eif2s2, Memo1, Bola1, Tfam, Spcs3, Lrpprc, Dpp7, Arl6ip5, Fbxw5, Aadat, Macroh2a1, Mcrip2, Rps11, Btf3, Pitpnm1, Fgf9, Snrpb, Etfb, Nit2, Coq7, Prkar1a,
Ubl3, Psme4, Zfp36l2, Apoa2, Id2, Mpc1, Ywhae, Fh, Pmpca, Srsf5, Ppp1ca, Slc25a4, Fahd2a, Atp5mc2, Ndufb7, Sat2, Gnb1, Rps10, Pah, Dio1, Smim7, Tmem50a, Ufsp2, Enpep, Cycs,
Ctsd, Aifm1, Luc7l2, Cib1, Tpcn1, Pfdn2, Vps4a, Chchd3, Crat, Zfp469, Alb, Rbp1, Sertad1, Fmc1, Selenop, Sptbn1, Bach1, Gnmt, Rps7-ps20, Zc3h15-ps3, Trpm7, Auh, Anapc2, Mrps33, Gpx3,
Tm9sf2, Uqcrh, Stmn1, Wdr1, Slc25a10, Pdk2, Gclc, Gbe1, Babam2, Tnfsf12, Bmp4, Hdac6, Cdh1, Ndufs6, Prph, Psma2, Mgp, Prdx1, RGD1565157, Aspa, Septin2, Rps3a, Tmem126a, Hdip1, Pdcd2,
Nherf1, Cox5a, Hnmt, As3mt, Ctsl, Cisd1, Commd6, Hao2, Dgcr6, Os9, Cox17, Cox7b, Atp6v1f, Tmem208, Glrx3, Apoa1, Cmbl, Hp, Rpsa, Smad5, Nomo1, Sap18, Eif3g, Atp5mf, Taf11,
Inmt, Cope, Kti12, Washc3, Dusp11, Fam20c, Iah1, Fbxo9, Irak1, Tff3, Prdx2, Dnajc15, Rnpep, Terf2ip, Hspa8, Thnsl2, Degs1, Fabp1, Selenow, Hsd17b10, Pttg1ip, Rida, Ewsr1, Acly, Mif,
Wbp2, Eci3, Slc22a1, Timm10b, Krcc1, Cltc, Rpl6, Eif3h, Defb1, Atp5mc1, Nptn, Ezr, Tbca, Egf, Slc9a3, Nt5e, Ythdf3, S100a4, Umod, Atp5f1c, Sumo3, Gsr, Rpl29, Epcam, G0s2,
Mgst1, Nfe2l2, H2az2, Eif4a1, Rpl32, Ndufs2, C5h1orf210, Slc6a18, Furin, Pxmp2, Acadl, Rps6, Sephs2, Cct2, Acss2, Ndufb10, Amfr, Spag9, Cryz, Mmp14, Timm10, Clta, Gc, Rps15, Bbs2,
Tmem150a, Gnpnat1, Acadvl, Son, Ppp2cb, Lsm3, Map2k5, Upb1, Khk, Ddc, Itm2c, Psmc2, Hnrnpm, Nrep, Cltrn, Sarnp, Eif2s1, Rpl13a, Rnaset2, Pc, Selenoh, Cdhr5, Hexa, Slc15a1, Apoe,
Zfp36l1, Slc2a5, Ndufb11, Glb1, Clpp, Nnt, Hspe1, Atp6v0e2, Nsa2, Tomm20, Col4a5, Dus1l, Ehhadh, Rsl1d1, Mgat4b, Rab29, Sar1b, Lypla1, Sdc2, Chpt1, Ctsh, Cryab, Cnn3, Uba3, Pts,
Slc7a9, Hnrnpk, Sult1c2a, Uqcc2, Ldhb, Rps17, Anapc11, Uck1, Anxa1, Use1, Tst, Tmem223, Ybx1, Apoc1, Zfp638, Hsd11b2, Kdelr2, Brk1, Lmbrd1, Psma5, Snrpel1, Churc1, Ggh, LOC302085, Ppp2ca,
Calm2, Mrpl18, Mrpl15, Atp5f1a, Nop10, Ndufb8, Akr7a3, Apoo, Tln1, Atp5po, Atp5mc3, Rraga, Slc19a1, Ncbp1, Rpl35a, Cdc50a, Coa5, C18h18orf32, Hadhb, Chordc1, Gstp1, Setd3, Samm50, Manf, Rps5,
Rps20, Lrp2, Nap1l4, Psmd2, Kat2b, Ltap1, Mpp1, Nptxr, Pdcd6ip, Lamtor1, Aldh3a2, Fth1, Chrac1, Cic, Ran, Lactb2, Nubp1, Cdk1, Vps29, Btf3l4, Uso1, Fxyd2, Rps8, Cisd3, Rab11a,
Lyz2, Higd2a, Mrpl17, Tuba1b, Hif1a, Gal, Vkorc1, Kmo, Sod1, Fam120a, Myh9, Pth2r, Dab2ip, Fuca1, Eif5, Hprt1, Slc22a2, Ndufa5, Polr2f, Gucy1b2, Rho, Sult1e1, C1h11orf58, Cdv3l1, Cstb,
Ciao2a, LOC103690178, Tgoln2, Pcca, Usp3, Nme2, Cxcl12, Mrpl32, Tpt1, Psmb3, Atp1b1, Crym, UGT1A6, Gclm, Calm3, Psmb4

Down-regulated or lower (234):
Cyp2e1, Entpd4, Taldo1, RT1-Da, Xylb, Ei24, Ppp2r5c, Atrnl1, Prss8, Kifap3, Slc17a5, Cul3, Cndp1, Ndufb5, Pkig, Mrpl16, Srsf11, Erp29, LOC690109, Ahcy, Lhpp, Thada, Slc3a2, Glyatl2, Ces1c,
RGD1564906, Ndufs7, Sft2d1, Tmem14c, Dram2, Apcs, Tmem176a, Hmga2, Idh3g, Mgat3, Serf2, Cnppd1, Cd74, Bkgd, Tspan3, Skap2, Txn1, Bsg, Rhot1, Tpm2, Ptgds, Sccpdh, Tor1aip1, Glod5, Tacr1,
Golga7, Scnm1, Hsbp1, Slc38a2, Peds1, Dynll2, Atp6v1a, Pgam1, R3hdm1, Osgin1, Esd, Mrfap1, Ltbp4, C13h1orf115, Rarres2, Nit1, Mrps16, Depp1, Palm2akap2, Pdcd7, Lias, Ephx2, Rnf181, Pecr, Stard7,
Gsta2, Acaa2, Tmem147, Fbp1, Cdipt, Snx5, Dnpep, Snx3, Gars1, Sod2, Sptlc1, Dohh, Slc48a1, Dhrs11, Ndufv2, Kgd4, Canx, Selenbp1, Vim, Tns1, Ctdsp1, Bri3, Sf3b2, Mtarc2, Rpl12,
Diaph1, Acy1, Pyroxd2, Lamp1, Ddx27, Igfbp3, Prlr, Sypl1, Nlgn2, Chd1l, Med1, Tsen34, Rtl8a, Atp5f1d, Plau, Mpst, Agtrap, Kcna2, Slc4a4, Mmp2, Akr1a1, Tpd52l2, Alas2, Slc37a4, Trappc1,
Scn4a, Pnp, Manba, Ak3, Tubb4b, Pgk1, Cdc42, Cxxc5, Mrps12, Galnt11, Tomm22, Acp2, Ube2z, Atp6ap2, Calb1, Ppp4r1, St3gal5, Hmgn1, Sparc, Adora3, Acsm2, St3gal6, Maf1, Ubl4a, Echs1,
Kdelr1, Btg2, Minpp1, Xpo7, Vegfa, Gk, Micos10, Rin2, Pck1, Rab17, Ammecr1l, Ccng1, Slc25a25, Pccb, Col4a1, Tmem183a, Prkra, Gadd45a, Papss1, Tubb5, Klc4, Osbpl9, Gstt3, Haao, Cd63,
Vps51, Bckdk, Pabir1, C1qbp, Tsc22d1, Dpys, Exosc5, Dcxr, Mpnd, Tmlhe, Gdi2, Ddx24, Ranbp1, Ibsp, Cox7a2l, Rpl10a, Plpp3, Notch2, Slc3a1, Brd2, Tnc, Hibadh, Igfbp5, Rnasek, Uap1l1,
Dusp7, Fcf1, Msrb1, Banf1, Cops9, Sdhb, Ca2, Ppdpf, Sostdc1, Hrg, Ndrg1, Ssna1, Slc7a12, Pklr, Ciapin1, Tmem128, Tcea3, Rps19, PTHR1, Cubn, Cavin3, Spp2, Hadh, Agxt2, Tagln,
Csde1, Ncor1, Sdhd, HIAT1, Rpl10, Echdc2, Popdc2, Ttc1, Klc2
